Silenced gene: POTEI
Species: Homo sapiens
Database: CM4AI KOLF21J CRISPRi Gene Perturbation Atlas, Harmonizome

Up-regulated genes (222):
CRTAM, TUSC1, PRICKLE4, KCNK3, RAB3B, LOC102724877, FAM237B, SELE, SYNE3, GPAM, PRSS37, CFAP161, C3orf22, FOXC1, TEX29, CARD16, FADS6, RIPK3, LYL1, S100G, YIPF7, MFAP5, CLDN16, STEAP4, DNAJC5G,
VWA3B, ASB17, RAB33A, SLC18B1, USP34, ASIC5, C7, ALDOB, MEOX1, OR9H1, LRRIQ4, C9orf50, PP2D1, PHOSPHO2-KLHL23, TAS1R1, GNAT3, APOF, PITX1, CDRT15L2, PBOV1, ATP13A3, FTO, PABPC1L2B, PLXNB3, FKBP15,
CSAG3, CCL3L3, ZNF728, PDC, RAD51AP2, OR2F2, OASL, MRPS35, UBXN4, RGS8, TARM1, SFMBT2, MMEL1, LPAR5, PDCD1, TRIM77, POPDC2, THTPA, UTS2R, LRRN4CL, PAOX, ASPDH, TMPRSS6, MAG, UPK3BL2,
CPB1, FOXR1, GDF7, PKP1, DDN, NKX6-2, DYNAP, NNMT, NDST4, BRD3OS, EMP1, UTS2, TRIM55, SERPINF2, SHISA8, SPATA9, LDHC, CCDC154, SIRPB1, C7orf33, ANKRD30B, UCN, GBP3, PHIP, PRSS8,
SNX31, UGT1A10, PRM1, TRIQK, H2BC3, POU4F1, TLCD5, TMA7B, GBX2, TMEM31, NUTM2D, SLC39A2, SBK1, ASB5, GALR2, ITGBL1, CDRT15, C20orf204, DNAAF6, CACNA1G, STX11, PPBP, CHPF, MMRN1, BCL2L15,
BRINP3, PBLD, IFNK, PLA2G12B, SLC26A9, HS3ST6, POLE, SBF1, MAMLD1, KRTAP8-1, TSPAN1, OLIG3, GPR6, LOC112694756, PAX3, B4GALNT1, HSBP1L1, OC90, GZMK, TCP11X2, TMEM217, MRLN, HLF, CAMK2B, CTSD,
KIAA1755, PITX2, GPR75, SOX2, CADM4, SMG8, CD27, OR56B2, ELAVL1, SPAG6, STOML3, TMEM271, OTP, LORICRIN, SCN3A, TEKT2, GSTT4, CCDC42, CCDC158, SAA2, ADIG, PCDHA8, MAP1LC3C, ESPNL, CLDN9,
SFRP5, GGT5, DKK1, VIPR1, OIT3, USP44, HES7, ASGR2, EGR3, PPP1R27, CLCNKA, ZNF366, CCL3, DLX3, SPEM1, BMP3, DQX1, CCDC86, CALHM3, ASB12, FAM177B, C18orf63, DSC2, CHI3L1, CCN3,
CD79A, PRB1, ISLR2, ZEB2, TPTE, CHI3L2, SERF1A, AGR2, MDFIC2, TRPM5, ALPK1, CHRDL2, PITHD1, ZFP82, C21orf140, ABI3, MKRN3, POU3F3, EVPLL, TAF7L, GIPC3, NOTUM
